Gene set: IDH3A
Species: Homo sapiens
Database: Harmonizome dataset LINCS L1000 CMAP CRISPR Knockout Consensus Signatures
Description: isocitrate dehydrogenase 3 (NAD+) alpha. Isocitrate dehydrogenases catalyze the oxidative decarboxylation of isocitrate to 2-oxoglutarate. These enzymes belong to two distinct subclasses, one of which utilizes NAD(+) as the electron acceptor and the other NADP(+). Five isocitrate dehydrogenases have been reported: three NAD(+)-dependent isocitrate dehydrogenases, which localize to the mitochondrial matrix, and two NADP(+)-dependent isocitrate dehydrogenases, one of which is mitochondrial and the other predominantly cytosolic. NAD(+)-dependent isocitrate dehydrogenases catalyze the allosterically regulated rate-limiting step of the tricarboxylic acid cycle. Each isozyme is a heterotetramer that is composed of two alpha subunits, one beta subunit, and one gamma subunit. The protein encoded by this gene is the alpha subunit of one isozyme of NAD(+)-dependent isocitrate dehydrogenase. [provided by RefSeq, Jul 2008] (NCBI Entrez Gene Database, 3419)
Link: https://ncbi.nlm.nih.gov/gene/3419
Set type: gene perturbation
Association: gene-gene associations by differential expression of gene A following perturbation of gene B
Measurement: gene expression by L1000 assay

Increased expression (250):
GPRC5A, CA2, TBX2, CHP1, S100P, CEACAM6, WNT5A, RPS4Y1, PCNA, SERPINB1, KLK10, AKR1B10, MMP12, ADI1, ID1, S100A12, SORD, PI3, CLIC5, DUOX2, LRP4, SMAD6, FZD5, NEBL, S100A8,
MS4A3, ID3, STOM, RHCG, ELANE, CLIC3, DEFA4, PITX1, KDM5D, TSPAN8, ZNF185, AKR1C3, ALDH3A1, KCNJ16, LCN2, S100A9, MPO, KRT13, PDZK1IP1, ITGA6, CEACAM5, ID4, CENPE, CA12, FERMT1,
KLK6, CYP4F3, EIF1AY, PRG2, ANXA3, CFI, EPHB2, CLC, NQO1, MALL, TRIM16, SLC27A2, CDA, PTCH1, CASP10, RAB21, ABCG2, HSD11B2, PAK1, MYOF, CEMIP, KRT81, NMB, SEMA3B, OLFM4,
CARMIL1, GABRE, NELL2, TMPRSS11E, GPX2, DPEP1, SCEL, KYNU, KRT6A, HBD, MGAM, SALL1, ALDH3A2, CRYBG1, BPI, SPRR3, SLPI, NTS, ATP10B, XPO7, P3H2, ABLIM1, SULT1C2, CIAO3, TCN1,
RREB1, CALB1, WFDC1, MCCC2, UBE2J1, TGFBR2, PHLDA2, MDFIC, CEACAM1, POLE2, PLAT, FOXF1, AZU1, KLK11, HSP90B2P, CXCL5, STC1, CNN2, FGFR3, CRNN, KRT16, AOC1, CXCL3, TGM1, MME,
ANXA2, UMOD, KCNJ15, TRIP6, BLVRB, TMEM243, RNH1, GPD1L, CELSR1, TMPRSS11D, CSGALNACT1, DHRS9, CEACAM8, PRKCA, CYP24A1, CD74, MPHOSPH8, SLC12A1, GPATCH8, TNFSF10, MYB, VDAC1, NPHS2, RNASE3, PDZD8,
FUT3, ALDH5A1, CDH17, TGM3, SLC4A1, CNTN1, NUDT4, MSLN, SLC47A1, SPTBN1, C1QBP, OSBPL10, CLTB, MBOAT2, MATN2, GJA1, VBP1, PCLAF, HHEX, CHD7, TMPRSS2, L1TD1, ADM, SLC25A13, NHERF1,
LTA4H, CDC42SE1, TMPRSS4, SRSF1, SLC6A14, RIDA, NOX1, SERPINB3, RNASE2, PDE8B, SLC22A8, PIP5K1B, HILPDA, SPOCK2, SLC7A5, MCM6, H1-10, CDH16, PODXL, HLA-DRA, RUFY1, SCRIB, CARHSP1, EGR1, TSPAN7,
GPX3, ZNF589, HMGCS2, PPP1R13B, TGM2, CAV2, SEMA3F, TAL1, NCF1C, CUBN, S100A10, KLK8, NSDHL, EIF2S3, VAMP7, CYP3A5, PSCA, AMMECR1, CETN2, MYRF, HACD3, OPHN1, PADI3, PUS7, NPM1,
SERPINE2, WWC1, SLC39A4, CD79B, NCOA4, MECOM, LEF1, SATB2, GGT1, GSTP1, ANOS1, FSCN1, DDR2, DEFB4A, P2RY2, SEMA3A, CDH6, CREB3L2, ACE2, POU2AF1, DMTF1, VWA8, SLCO1B3, NPAS2, TBCA

Decreased expression (250):
IFI44L APOD CLU RNASE1 ISG15 NFKBIE NBPF10 MFAP5 CILP NNMT AZGP1 TSPYL5 IFI44 CPB1 XIC MBL2 KRAS TMEM176B KLF10 DCLK1 SERPINF1 CTSZ SCRG1 SRPX MFAP2
IFIT1 GUCY1A1 ENPP1 F13A1 HERC5 IFI6 NIBAN1 PIP DLK1 KRT14 PEG10 CD163 CD36 OAS2 CP FXYD6 NTRK2 LSM5 LY96 PROM1 AHR IFIH1 RDH14 MX1 C1QA
APLP2 GARS1 COMP PDGFRL SPINK2 ZNF331 SNAP25 AREG LDOC1 IRX5 RAPSN SGCE TRIB3 NUPR1 BCHE THBS4 XAF1 ITGBL1 PTGIS GAREM1 S100A2 PPM1B PLIN2 GLS CAMKK2
SFXN3 TNFAIP6 CTSK KRT5 RSAD2 PRUNE2 GPR183 CD84 ANPEP ARHGEF40 TRPS1 BAD FNDC3A SLC2A6 TLR4 TMEM176A HYOU1 KRT23 PID1 ATP2B2 CLGN TUBB4B C1QB IL13RA2 RNPS1
STAB1 TMEM258 HAUS3 HERC6 NCALD CEL SFN PUDP MMP2 CXCL10 SPON2 GPNMB CPVL FGFR1 MCOLN1 QKI PELI1 SPARCL1 CCL19 HMOX1 PENK CCP110 RECQL FAM110B KRT19
AZI2 SPAG16 NOTCH2NLA EIF5A MEOX2 WDTC1 MAOB SCGN TIMM22 PDE4DIP MYBL1 FBLN2 FAM131A C1RL TWIST1 FKBP1B DKK1 LAMP2 CFH RUFY3 ZBTB10 HLA-DQA1 NUCB2 TUBB3 OAS1
CEBPG KLF6 VTCN1 MMP19 PLA2G2A SEC24D ACSL1 UAP1 IL6R C1R USP32P2 LY6E DPT ZBTB43 CHI3L2 COPS7A PITX3 VKORC1 LGALS1 ZIC1 RTN1 POLR2D PPIB TTBK2 CCNA2
MMP7 CXCL13 DCN DNAJC12 SCG5 OMD ICAM2 RGS4 A2M TUBA1A C1orf115 CEP170 CHI3L1 SLC25A14 REEP1 CFB IFNAR2 ZNF329 ERG TEX30 DDAH1 IKZF1 SPATS2L RGS16 FNBP1
SMURF2 CD302 P4HA1 PBX3 SIGLEC1 THBS2 AOX1 CCN3 MLF1 PDGFD SORL1 CHN2 TYMP MCTP1 MICAL2 DSE ARMCX1 ABCB1 SEPTIN10 FGL1 GPX4 FKBP11 SERPING1 CPE MAGED1
COL2A1 PRKACB PDLIM3 RLN2 WASL SOAT1 COL6A2 ZCCHC2 CLEC7A CRY1 PEG3 APH1A GNG11 RORA CGRRF1 TMSB15A TYROBP RGS3 RNF115 PCSK1 LOC283683 CXCL14 EOGT MGP ZNF160
